Organism: Homo sapiens
Source: Harmonizome dataset CM4AI KOLF21J CRISPRi Gene Perturbation Atlas
Set type: gene perturbation
Association: gene-gene perturbation associations by differential expression of gene A following perturbation of gene B
Measurement: gene expression by RNA-seq

Increased expression (215):
MAGEB2, OR51A7, PLIN1, NANOS2, MUC6, MUC1, GFRA3, NDST4, NDST2, PON1, SPATA31A6, IGFL3, SLC6A3, TUBA3E, C5orf52, SECTM1, LIPJ, ERAS, CES3, NTRK2, GJA9, SIX1, ZNF467, CSTL1, LRRIQ4,
B3GNT6, SLC37A2, GALR3, CLEC14A, SPHK1, TPPP, ITIH6, GAD1, SHD, PHYHIPL, RPL3L, PAX3, SLC15A5, MSC, TLX2, CA6, MKX, GADL1, ABCG5, BHLHE40, FOLH1, CTXND1, FRG2C, OR6F1, LMNTD1,
GPR37L1, SMTNL1, ATP4B, ARL14EPL, GATA6, ASIC3, ALX4, ZNF728, PHF24, GREP1, C20orf204, H3-7, CATSPERZ, DUSP29, VXN, PLPP4, CALHM5, CCN5, NPIPB8, LRRC73, NPNT, ZIC4, CYP3A4, NR1I3, SCN10A,
SPMIP9, SERTAD4, ITK, PTGDR2, GDF10, MYH13, MIP, FGFBP2, SPAG4, SAA1, CDKN2A, SLC12A3, C1QL3, C1QL2, RNF113B, HSPB6, IRF4, CROCC2, CDC20B, CERKL, KLHL1, S100A14, RESP18, HHATL, KLHL41,
RANBP3L, MGP, KCNK9, LPAR5, TBC1D26, SLC13A1, CYBB, KCNC2, NBPF8, PHOSPHO1, LRRC36, C2CD4A, TEKT2, CYP26B1, ALDH3A1, GPRC6A, C10orf105, STRC, SRD5A2, SLC36A2, CFB, CFI, CYP2D6, TRIM7, PTPN22,
GSTA2, DLX3, INCA1, CTSF, PGR, CD28, QRFP, ART1, MSLN, CLCNKB, NNMT, TGM3, TGM6, GREM1, PPP1R3G, KCNK15, ANGPTL5, KCNK16, ZNF396, LPA, NLRP8, RNASEL, RNASE6, FGF7, SYTL4,
MT1A, ITPKA, PRAP1, PSORS1C1, PLGLB2, TMC8, DEF6, FOSL2, LGR5, WASHC3, CCDC71, FBXL22, PCDH19, LRRC66, TMEM236, ADAM11, MINDY4B, COL8A1, MAD2L1BP, RGMB, ASCC2, NBPF14, FAM177A1, MTFMT, TMEM63B,
HSH2D, CACNB3, ANKRD37, AK4, ZSWIM7, CYRIB, SGCB, TRIM23, GUCY1B1, XRCC1, SERPINA10, GINS3, RPA2, PEMT, SEMA7A, PLD2, PCDHA6, GPHA2, FAM163B, EIF4EBP2, BCAS2, GGA1, CDH7, FUOM, S100PBP,
LRRC4, CDIPT, ZC3H3, RPL37A, RPP21, ANXA5, CNKSR1, COPG1, USPL1, PDPN, SIK2, TBCCD1, MSI1, EEF2, CDYL

Decreased expression (115):
ICAM5, PTGDS, KPNA7, ALDH1L1, C11orf87, HCRTR2, BTNL8, DNALI1, PDE7B, BRINP3, FAM229A, FADS6, DKK2, NLRP2, IL17D, GPR26, BTBD16, HTR4, AGBL4, MAGED4, PXT1, DNAJC12, CEMP1, GSDMA, ERVFRD-1,
PLEKHD1, MLANA, PCDH20, ABCA9, RAB36, SLC2A5, CFAP276, EFHB, SLC17A8, ANKRD42-DT, PLEKHN1, CDK20, PLEKHG7, RGCC, GUCA1B, ID1, RASGEF1C, PRICKLE2, CLSTN3, UPF3B, CDK13, CPED1, KLHL32, CD7, C2CD4C,
IRGM, EPHA4, GSDMD, PNCK, PALM, APOBEC3B, C7orf25, NME3, SERAC1, PLIN3, CTDSPL2, TTC4, JMJD4, DZIP1L, FAF1, ZYG11A, EHBP1, FHL1, TBC1D22B, SYT4, CHPF, ATF6, DPP4, KMT5B, SYNJ1,
GINS4, ITLN2, RUNX3, SYNPO, POU5F2, LAMB1, SYT3, YBX3, SEPSECS, PKHD1L1, TIGD6, UEVLD, POLE, GSG1, PCDH17, DNAI1, SESN2, EID2, CLEC11A, POLR2J2, TNFAIP3, PFKFB1, SERPINB4, NACAD, NOTCH3,
MGLL, DENR, PSD3, GOLGA4, DIAPH2, ZNF786, ETV4, TPX2, CCDC74A, OOEP, NUDC, HPS6, NDUFS4, PMVK, LHFPL6

Gene set: PCDHB4
protocadherin beta 4. This gene is a member of the protocadherin beta gene cluster, one of three related gene clusters tandemly linked on chromosome five. The gene clusters demonstrate an unusual genomic organization similar to that of B-cell and T-cell receptor gene clusters. The beta cluster contains 16 genes and 3 pseudogenes, each encoding 6 extracellular cadherin domains and a cytoplasmic tail that deviates from others in the cadherin superfamily. The extracellular domains interact in a homophilic manner to specify differential cell-cell connections. Unlike the alpha and gamma clusters, the transcripts from these genes are made up of only one large exon, not sharing common 3' exons as expected. These neural cadherin-like cell adhesion proteins are integral plasma membrane proteins. Their specific functions are unknown but they most likely play a critical role in the establishment and function of specific cell-cell neural connections. [provided by RefSeq, Jul 2008] (NCBI Entrez Gene Database, 56131)
